Gene set: ST-019386
Species: Homo sapiens
Database: Enrichr library LINCS L1000 Chem Pert Consensus Sigs
Set type: genes differentially expressed after treatment with a drug or compound
Resource: https://maayanlab.cloud/sigcom-lincs/#/Download

Up-regulated or higher (246):
PLG, PGF, UGT2B4, INA, TIPARP, MT1X, JMJD6, TCIM, STC1, SCGB1D2, TLE1, SCGB2A2, NCALD, NME4, AKR1C3, GSTM3, GC, BMP2, SCG3, HHEX, ERI2, KRT2, RRS1, MAMLD1, RGS3,
UBE2S, TYW2, EPHX1, MRPL20, TFPI2, GATM, SHQ1, CHMP4A, SORD, PPIE, SALL1, USP33, FERMT2, TSEN2, FAM162A, MECOM, PLVAP, GEM, SHOX2, YRDC, TSPAN13, LONP2, MT2A, NAPA, DMAC2L,
CCDC86, EXOSC4, TWNK, SH3BP4, FOXG1, RNF128, HDAC9, SSBP1, SLC20A1, TENT5A, MT1F, MMADHC, RTN1, MT1M, CHRDL1, MRPL40, MAB21L1, IDO1, MAGEA3, KANK1, NT5E, P2RX5, RNF167, MYBL1, PUS7,
IER3, MSX1, WDR3, CHI3L1, PIH1D1, AZGP1, AFG2B, B4GALT6, ECI2, SOX17, ZNF91, GGH, CASP2, CDCA8, TPBG, MT1E, ALDH3B2, HYAL2, NR2F6, CCNA2, FJX1, SYBU, LRRC17, PLPPR1, BCR,
ERG, PLS1, CLU, BEX1, DBI, PRKAR2B, DEFB1, SLC4A4, RGS17, TCEAL9, RUVBL2, LMO2, TSPAN7, CXADR, CA12, IPO13, PCOLCE2, UCHL1, PLK1, SPOCK1, ROBO1, NEK2, HSD17B2, PAX5, GLUL,
ZNF394, NCAM1, ADGRL4, NRN1, MAT2A, NEUROD1, BHMT, POLR2K, PPP2R5E, RPF1, DNTTIP2, CXCL11, SOX9, VAV3, ELOVL5, PCK1, HACD3, CR2, BAMBI, CENPX, SMIM8, FZD5, MT1H, TBC1D31, LDHB,
NBEA, GIMAP6, PSMA6, CP, TMEM260, PWP1, CCL5, BTBD3, GCAT, SPRED2, REXO5, UTP3, GDF11, LSG1, KLHDC10, GAP43, ST18, SERF2, PLTP, QDPR, PTK2B, VLDLR, HLTF, ZMPSTE24, PLS3,
TWIST1, SFRP1, MTF2, MOB4, NEIL3, CAP1, CXCL9, NFIB, ABCD3, SPC25, PFDN5, ARG1, XCL1, HEY1, OPN3, IGFBP5, WWTR1, MT1HL1, DNAJA3, C2CD2, IER5, YTHDF2, PRDX2, CNN3, TARP,
CLGN, CDC45, AGL, CSRP2, TRIB2, TADA3, MXRA7, ACSL3, METTL5, GNG11, SF3A3, TRIM9, GSTP1, NRCAM, ORC6, HMGN3, TMEM87A, AGAP1, APOLD1, PDK4, AAMDC, RND3, MAGEA6, COL9A2, UFD1,
EPS8, DHDDS, ATP10D, CPB1, CHAC1, DAAM1, CNOT3, MT1G, ZBTB16, ITGA4, CAV1, MAGEA12, KLHL21, TMSB15A, CRK, FSD1, CCNB2, RHOB, INSM1, CHGA, HSBP1

Down-regulated or lower (247):
SLC12A8, AGPAT2, KLK10, SERPINB1, KRT6B, SERPINH1, COL5A1, THBS1, MUC5B, U2AF1, NFKB1, SLC7A11, SLC39A8, CLEC7A, EIF5, HMOX1, MAPKAPK2, LASP1, COL11A1, SEC23A, ADGRG2, ACTA1, GPATCH8, ATP2A2, ADGRG6,
ENC1, XPO7, MORC4, KRT13, CTSB, NEU1, DLK1, SPOCK2, SLC16A6, MAGED1, CYB5R2, TNNC1, STON1, CILP, SLN, CHST15, HSPA5, ALDH1A1, VCAN, HOXB2, MMP12, IFITM2, SLC7A7, CD14, LYZ,
SLC1A4, IL1RN, SMC6, FBP1, PIEZO2, ANXA3, GAS1, ANOS1, KLK6, CKM, DPYSL3, DUSP11, ATF4, SERPINB5, CAPG, ACP2, DAPK1, SLAMF7, SERINC5, PMM2, PLAC8, PTPRD, C5AR1, ENTPD4, NCF2,
ABLIM1, ISLR, PLSCR4, MYL1, SULT1A1, SRC, FOSL2, SIDT2, DCHS1, CLIC5, FMO1, FXYD6, SPATS2L, DOK5, WT1, HLX, TNPO1, ST6GALNAC5, TLR4, TAGLN, CELSR1, ABCA1, AGR2, IFITM3, RAB11FIP1,
GPC3, FAM131A, KRT18, KRT6A, LY6D, GATA6, RELB, RBM34, ANXA5, PIM1, HAMP, MTMR11, LAPTM5, AREG, AQP3, PEG3, VOPP1, GASK1B, RRAS2, NUP85, MB, MYH2, DNM1, TNNT1, ENPP1,
PHACTR2, PDE4DIP, TOP2A, PGD, DSC2, MALL, ADCY2, PLAT, KRT16, KLF6, SMCO4, AGT, KDELR3, JPT1, ABCC10, MSLN, COG7, SPON1, LGALS8, GPX7, PUF60, ALDH1A2, CPA3, HMGB2, QKI,
RGS13, SREK1, SERPINB9, ZFYVE16, B4GALT4, COL6A3, S100A10, TDO2, CHMP7, LMCD1, GRB14, PDE4D, RETREG3, BIN1, ITGB2, PBX1, RNH1, TLK2, GOLIM4, P2RX4, IGFBP4, CHFR, PGGHG, TTN, GSDME,
TBCB, ATXN1, RASSF2, SLC27A3, PRNP, IL32, MBNL2, PLBD1, EVI2A, ECM1, BTG2, COLEC12, RGS4, LAMB3, ECPAS, PTGIS, KRT19, ALOX5AP, SERPINA1, COL3A1, THBS2, DMBT1, EIF4G1, FKBP11, BST2,
MTA1, EGR2, EMP1, CYTIP, DPYSL2, TLE4, S100P, SUSD4, PBX3, STXBP2, LMNB1, BAX, PHYH, PLA2G2A, SELENOP, HACD1, TNFAIP8, IFITM1, PPFIBP1, DCN, MX2, PRKCA, OPTN, DSG3, CD52,
RGCC, BMP4, GCNT3, SPINT2, EEF1A2, MICAL2, PTPRE, GLS, SST, NEK7, TSPAN8, EPYC, EPS8L2, SEL1L3, MYRF, TREM1, PSD3, SVIL, MTHFD2, CD55, AEBP1, TMEM109
